LJP005 A375 24H-NVP-AEW541-10
Homo sapiens, Enrichr library LINCS L1000 Chem Pert

Set type: genes differentially expressed after treatment with a drug or compound
Resource: https://clue.io/

Up-regulated or higher (45):
ACKR3 AHNAK2 ASS1 CADM1 CD55 CHN1 COL11A1 CYP51A1 DCN DHCR24 FADS2 FBLN1 FDFT1 GPNMB GREM1 HDAC9 HMGCR HMGCS1 HMOX1 IL1B INSIG1 LDLR LPIN1 MEF2C MFAP5
NEAT1 NUPR1 PDGFRL PEG10 PLEKHA5 PRUNE2 PTGER4 RHOV SCD SGK1 SLC2A6 SOD2 SQLE SULF1 TFAP2A THBS2 TNFSF4 TRIM2 WFDC1 WIPI1

Down-regulated or lower (39):
- DKK1 (dickkopf Wnt signaling pathway inhibitor 1)
- H4C3 (H4 clustered histone 3)
- ANP32E (acidic nuclear phosphoprotein 32 family member E)
- STMN1 (stathmin 1)
- SHCBP1 (SHC binding and spindle associated 1)
- CCNA2 (cyclin A2)
- CDK1 (cyclin dependent kinase 1)
- TSPAN8 (tetraspanin 8)
- ANXA3 (annexin A3)
- RPS11 (ribosomal protein S11)
- MLLT11 (MLLT11 transcription factor 7 cofactor)
- TM4SF1 (transmembrane 4 L six family member 1)
- RBP1 (retinol binding protein 1)
- BIRC5 (baculoviral IAP repeat containing 5)
- RRM2 (ribonucleotide reductase regulatory subunit M2)
- KRT7 (keratin 7)
- RFC2 (replication factor C subunit 2)
- CDC25A (cell division cycle 25A)
- LTF (lactotransferrin)
- MCUB (mitochondrial calcium uniporter dominant negative subunit beta)
- CKS1B (CDC28 protein kinase regulatory subunit 1B)
- EZH2 (enhancer of zeste 2 polycomb repressive complex 2 subunit)
- RPIA (ribose 5-phosphate isomerase A)
- TOP2A (DNA topoisomerase II alpha)
- SRSF7 (serine and arginine rich splicing factor 7)
- KIF14 (kinesin family member 14)
- DLGAP5 (DLG associated protein 5)
- CDC123 (cell division cycle 123)
- FSTL1 (follistatin like 1)
- MCUR1 (mitochondrial calcium uniporter regulator 1)
- MYBL2 (MYB proto-oncogene like 2)
- SEPHS1 (selenophosphate synthetase 1)
- MKI67 (marker of proliferation Ki-67)
- MCM10 (minichromosome maintenance 10 replication initiation factor)
- POLE2 (DNA polymerase epsilon 2, accessory subunit)
- CDC42 (cell division cycle 42)
- CSGALNACT1 (chondroitin sulfate N-acetylgalactosaminyltransferase 1)
- AURKA (aurora kinase A)
- CDKN2C (cyclin dependent kinase inhibitor 2C)
